# BRD-K60067222_-666_HA1E_6.0_h_10.0_um

Organism: Homo sapiens
Source: Harmonizome dataset LINCS L1000 CMAP Signatures of Differentially Expressed Genes for Small Molecules
Set type: small molecule perturbation
Association: gene-small molecule associations by differential expression of gene following small molecule perturbation
Measurement: gene expression by L1000 assay

Increased expression (34):
1060P11.3, AKR1C3, BCL6, BEX1, C3, CDH2, CDKN1A, CLU, CRYAB, CTSZ, DDR1, ENO2, F12, GGT1, HERPUD1, KRT81, L1CAM, LOC100505650, MAMLD1, MAP2K5, OXTR, PHLDA1, PRR7, RPL37A, S100A10,
SLC16A4, SLC38A1, STC1, TFPI2, TIMP4, TM4SF1, TNIP1, TNS3, TPD52L1

Decreased expression (30):
ABL1 FGFR2 IGF1 GAS1 LPAR6 ID1 NELL2 GALC ECPAS CLEC2B CSNK1A1 DLK1 SCARB2 HOXA5 COL5A1 SOCS2 S100P ZW10 BRD3 EIF5 ID2 ZNF91 HACD3 RNASE1 PBX3
LPAR1 AZGP1 EPHA3 FLRT2 MAF
